# Cpg Dinucleotides Introduced Gag GSE134159 1

Organism: Homo sapiens
Source: Enrichr library RNAseq Automatic GEO Signatures Human
Set type: genes differentially expressed between conditions of a GEO RNA-seq study

Up-regulated or higher (250):
ABHD14B, AC240274.1, ACTR1B, ADGRA2, AHNAK2, ALDH3B1, ALPI, AMACR, APEX1, APEX2, ARHGAP19, ARHGEF3, ARL4D, ARPIN, ASB9, ASF1B, ASH2L, ASRGL1, ATP8B3, BACE1, BCAT2, BEND6, BRD2, C15orf62, C19orf48P,
C1RL, C2CD5, CA11, CACNB3, CAD, CADM1, CAMK2N2, CAMKK1, CASP2, CAT, CBX2, CCL21, CCNE2, CDC25B, CDC45, CDCA4, CDCA7, CDK2, CDK4, CHAF1A, CHRD, CIRBP, CKMT1B, CNP, COL9A3,
COQ8B, CRIP1, CTDSP1, CTDSP2, CUTA, DAXX, DDAH2, DDX46, DENND2B, DERA, DHFR, DHFRP1, DTL, DUT, DVL2, DYNC2I2, E2F7, ECI1, EPHX1, FADS1, FAM111B, FAM120C, FAM78A, FANCG, FARS2,
FBLN5, FEN1, FGF11, FKBP5, FLOT1, FLOT2, FOXO6, FOXP2, FOXRED2, FRMD4B, GABARAP, GAMT, GBP2, GGA1, GINS2, GLI4, GPR153, HDHD3, HMGN2, HOXC4, HPDL, HPGD, IDH1, IFI16, IFI27L2,
IFITM1, IFITM2, IFITM3, ING4, INPP5J, ITIH4, KBTBD7, KHK, LMNB1, LMO4, LRRC75A, LY6E, MADD, MAP2K6, MCM4, MCM5, MCM7, MDH2, MED24, MGST3, MIPEP, MKNK2, MTA3, MTHFD1, MTMR11,
MVP, MXD3, MYLK3, MYO19, NAT16, NFX1, NIPSNAP2, NREP, NRM, NUDT18, OGFOD3, OLFML2A, OPN3, OPRM1, ORAI3, OXLD1, PAFAH1B3, PAQR4, PAQR8, PCIF1, PCLAF, PCNA, PCYOX1L, PDE1A, PDE8B,
PDE9A, PEG10, PHYHIP, PIK3R2, PLD1, PLSCR1, PM20D2, PML, POGLUT3, POLA1, POLD3, POLDIP2, PPT2-EGFL8, PRDX2, PRIM1, PTMS, PYGO2, RAB26, RARA, RBBP4, RBBP8, RHBDD2, RHOV, RIMBP3C, RNF125,
RNF212, RORC, RP11-166B2.1, RP11-302B13.5, RP11-437B10.1, RP11-452N17.1, RPL21P119, RPL22L1, RPL28, RPS19, RPS28, RPS3, RPS9, SCO2, SH2D6, SH3GL2, SHMT1, SIN3A, SIRT5, SKP2, SLC25A35, SLC44A2, SNCA, SNCG, SP1,
SPIDR, SPSB2, SPTSSA, SRD5A1, SREBF1, STAC2, STEAP4, STRIP2, SULT2B1, SYCP2, TAF6, TCEA2, TCF19, TCFL5, TENT5C, TGIF2, THAP7, THYN1, TINCR, TJP3, TKFC, TLE2, TMEM143, TMEM198, TMEM37,
TMOD1, TNFSF10, TNFSF13, TNS1, TNS2, TOB2, TP53, TRIM47, TSC22D3, TSPYL2, TUBA1A, TUBGCP5, TYMS, UCP2, USH1C, USP1, USP11, VAV3, WDR76, WLS, ZBED3, ZBTB7B, ZG16B, ZNF362, ZNF580

Down-regulated or lower (250):
ABCB1 ABCG2 ACOT9 ADAM21 ADARB1 AEN AGAP1 AK6 AKTIP ALS2CL AMOTL2 ANKRD1 ANKRD28 ANO2 ANTXR1 ANXA1 ANXA3 ARG2 ARHGEF28 ARID3A ART5 ATAD1 ATP13A3 ATP2C1 AURKA
AXL B4GALT4 BCL2L1 BIRC2 BIRC3 BIRC5 BMP6 BTG1 BUB1 C1QTNF1 C4BPB CAPRIN2 CCDC167 CCDC68 CCN1 CCN2 CD55 CD58 CDKN1A CEACAM22P CEMIP2 CENPO CEP55 CFLAR CKAP2L
CLTB CMIP COL4A2 CREB3 CRIM1 CRYAB CSGALNACT1 CTH CXCL8 DAW1 DCAF13 DCUN1D5 DDIAS DEDD2 DEPDC1 DHCR24 DIP2B DNAJC10 DUSP5 ECT2 EGR1 EMP1 ENTPD7 EPGN EPHA2
ERLEC1 EXT1 F3 FAABTP FBXO32 FDPS FERMT1 FLVCR1 FOSL1 G2E3 GAB2 GABARAPL1 GABRP GBP3 GDF15 GJB3 GOSR2 GPAT3 GPHRA GPR50 GPSM1 GRK5 HBEGF HDAC9 HERC4
HHAT HHLA1 HMMR HSPA12A HSPA4 HSPA8 HUS1B HYAL1 ICAM1 IGFBP7 IGFN1 IL33R INSL4 IQGAP3 IRAK1 ITCH ITGA1 ITGA6 ITGAV ITGB1 JAG1 JAK1 KCNK1 KIAA1549 KIF18A
KIF4A KLF4 KLRC2 KPNA2 KRT8P42 LAMB1 LDLR LIF LIPA LLPH LMTK1 LRP1B LRRK1 LSG1 LY6K MAP2K4 MBD1 MDM2 MEAK7 MET MFAP5 MICA MICAL2 MICALL1 MMP12
MUC13 MYEOV MYH2 MYO5A MYPN NCEH1 NEDD9 NEK2 NFKB2 NLRP1 NPC1 NPLOC4 NR4A1 NR4A3 NUP50 P2RY2 P3H2 PALM2AKAP2 PAPPA PAPSS2 PDE4B PDK4 PEA15 PEAR1 PFKFB3
PHLDA3 PLAC8 PLEKHA3 PMAIP1 PMEPA1 POMGNT2 PRR11 PSG1 PTGES PTPRF PWP1 RAP1GAP2 RASSF10 RDH10 RECK RELT RETREG1 RHOF RNF19B ROR1 RP11-124L9.2 RP11-500M8.7 RP11-611O2.3 RP11-864G5.1 RYR2
SAT1 SBDS SC5D SCHIP1 SEMA3F SENP3-EIF4A1 SERINC2 SGO1 SH3BP5L SHCBP1 SLC12A4 SLC22A23 SLC38A7 SOCS2 SORCS1 SPA17 SPAG1 STX1A TAF13 TAF9 TAX1BP1 TBC1D23 TFPI TFRC THBS1
TM4SF1 TMEM131 TMEM181 TMEM50A TMEM52B TMEM62 TNFRSF10B TNFRSF12A TOR1B TRAK1 TRIM5 TRMT10A TSLIG3A TUBA4A TXNDC9 UBASH3B UBE2F URB1 UXS1 WNT7B WWC1 XDH ZDHHC9 ZNF114 ZNF778

Study: GSE134159
